Organism: Homo sapiens
Source: Enrichr library LINCS L1000 Chem Pert
Set type: genes differentially expressed after treatment with a drug or compound
Resource: https://clue.io/

Up-regulated or higher (41):
- AAK1 (AP2 associated kinase 1)
- ANP32E (acidic nuclear phosphoprotein 32 family member E)
- APOA1 (apolipoprotein A1)
- ARSD (arylsulfatase D)
- ATP2B1 (ATPase plasma membrane Ca2+ transporting 1)
- BAIAP2 (BAR/IMD domain containing adaptor protein 2)
- CACNG4 (calcium voltage-gated channel auxiliary subunit gamma 4)
- CAST (calpastatin)
- CEP104 (centrosomal protein 104)
- CLEC16A (C-type lectin domain containing 16A)
- CSK (C-terminal Src kinase)
- DNTTIP2 (deoxynucleotidyltransferase terminal interacting protein 2)
- DUSP6 (dual specificity phosphatase 6)
- ESR1 (estrogen receptor 1)
- GNAI3 (G protein subunit alpha i3)
- GOLGA1 (golgin A1)
- HUNK (hormonally up-regulated Neu-associated kinase)
- IL16 (interleukin 16)
- ITGA2B (integrin subunit alpha 2b)
- ITGA8 (integrin subunit alpha 8)
- KCNN4 (potassium calcium-activated channel subfamily N member 4)
- L1CAM (L1 cell adhesion molecule)
- LAMB4 (laminin subunit beta 4)
- LILRB3 (leukocyte immunoglobulin like receptor B3)
- LMO4 (LIM domain only 4)
- LOX (lysyl oxidase)
- MTMR1 (myotubularin related protein 1)
- NEU2 (neuraminidase 2)
- NOX4 (NADPH oxidase 4)
- NPY (neuropeptide Y)
- OPRM1 (opioid receptor mu 1)
- PATJ (PATJ crumbs cell polarity complex component)
- PLEKHH3 (pleckstrin homology, MyTH4 and FERM domain containing H3)
- POU3F2 (POU class 3 homeobox 2)
- SCYL3 (SCY1 like pseudokinase 3)
- ST8SIA3 (ST8 alpha-N-acetyl-neuraminide alpha-2,8-sialyltransferase 3)
- TAF4 (TATA-box binding protein associated factor 4)
- TJAP1 (tight junction associated protein 1)
- UBR7 (ubiquitin protein ligase E3 component n-recognin 7)
- WASHC3 (WASH complex subunit 3)
- ZNF148 (zinc finger protein 148)

Down-regulated or lower (33):
- CASP1 (caspase 1)
- ACOX1 (acyl-CoA oxidase 1)
- KDSR (3-ketodihydrosphingosine reductase)
- CD3E (CD3 epsilon subunit of T-cell receptor complex)
- DTNB (dystrobrevin beta)
- CLINT1 (clathrin interactor 1)
- CYLD (CYLD lysine 63 deubiquitinase)
- DYRK2 (dual specificity tyrosine phosphorylation regulated kinase 2)
- DLK2 (delta like non-canonical Notch ligand 2)
- C2 (complement C2)
- CCDC40 (coiled-coil domain 40 molecular ruler complex subunit)
- BBX (BBX high mobility group box domain containing)
- NUCB2 (nucleobindin 2)
- EIF4EBP1 (eukaryotic translation initiation factor 4E binding protein 1)
- PIN1 (peptidylprolyl cis/trans isomerase, NIMA-interacting 1)
- CREB1 (cAMP responsive element binding protein 1)
- DCP1A (decapping mRNA 1A)
- CREBBP (CREB binding lysine acetyltransferase)
- ZSCAN18 (zinc finger and SCAN domain containing 18)
- CDC14B (cell division cycle 14B)
- GYG2 (glycogenin 2)
- DEPDC5 (DEP domain containing 5, GATOR1 subcomplex subunit)
- DOK4 (docking protein 4)
- SLC25A16 (solute carrier family 25 member 16)
- ZSCAN2 (zinc finger and SCAN domain containing 2)
- RASGRF1 (Ras protein specific guanine nucleotide releasing factor 1)
- CCDC33 (coiled-coil domain containing 33)
- IFNA2 (interferon alpha 2)
- CEP83 (centrosomal protein 83)
- NR3C1 (nuclear receptor subfamily 3 group C member 1)
- ADCY2 (adenylate cyclase 2)
- ATXN7L1 (ataxin 7 like 1)
- GRN (granulin precursor)

Gene set: CPC017 ASC 24H-ebpc-10.0
